Organism: Mus musculus
Source: Enrichr library RNAseq Automatic GEO Signatures Mouse
Set type: genes differentially expressed between conditions of a GEO RNA-seq study

Up-regulated or higher (250):
BC024139, S100a10, Cd59b, Ptgds, Gchfr, Acat2, Mt1, Rarres1, Uck1, Tmem35b, Orm3, Nipsnap1, Dpys, Slc25a10, Retreg2, Nat8f3, Prodh, Eif3m, Dct, Hexb, Mdh1, Sh2d4a, Map3k4, F7, Fn3k,
Tmie, Suclg2, Acot11, Dmac2, Cd1d1, Glrx, Ca5a, Thrsp, Gstt1, Fasn, Gsta4, Dbi, Hes6, Gm7658, Adra1b, Rnf186, Tmem38b, BC021614, Pfkm, Rnf5, Mmab, BC025446, Slc44a3, Selenoh, Eef2k,
Gcdh, Cd59a, Gsta3, Spp2, Hddc3, Sema5b, Inmt, Hsd17b11, Pls3, Rarres2, Selenoo, Ces2a, Lrg1, Tymp, Ces1c, Mospd3, Pnpla3, Slc25a48, Pcyt2, Clec4f, Mterf2, Aldoc, Csrp3, Suox, Gstm2,
RP23-41B18.5, Pklr, Pla1a, Cnp, Oasl1, Fam117a, Ehhadh, Mov10, Mmp15, Pcsk9, Evc, Tango2, Rnase4, Carhsp1, Erg28, Tmem9, Aqp8, Birc3, Cfap36, Rdh16, Anxa6, Mfsd12, Pold2, Orm1, Hacl1,
Adipor2, Slc44a1, Shmt2, Ctsa, Syt3, Slc27a1, Haao, Gstm4, Coq8a, 9030619P08Rik, Cyb5r3, Clu, Slc10a1, Akr1d1, Irgm1, Slc27a5, Limd2, Rasl11b, Slco2b1, Flii, Wfdc2, Llgl2, Cited2, Sema4g, Acacb,
Chrna4, Slc35b4, Adamts7, Btd, Cyp2a5, Map2k3, Cyp2c29, Abhd6, Insig1, Ang, H2-Q1, Immt, Gng7, Wbp1, Scd1, Cyp2b10, Gpld1, Tmem63a, Pltp, Tcn2, C8g, Mpc1, Apoa2, Dhcr24, Ndufa1,
Pygl, Arhgap24, Pcyox1, Adss1, Tcea3, Dhrs7, Wdr45b, Wdtc1, Enpp5, Mroh1, Lta4h, Pip5k1c, Rxrg, Sfxn5, Abcc3, Srebf1, Plxnb2, Macrod1, Bco2, Sppl2b, Idh1, Ivd, Mmp19, Abca2, D630039A03Rik,
Serpinf1, Mocos, Ppp1r1b, Adhfe1, Apoc3, Gm2a, Dhrs1, Ergic3, Cyp27a1, Pecr, Haus4, Abcd1, C2cd2, Hspb6, Ugt1a1, Acss2, Ldhd, Acy3, H2-Q10, Anapc2, Vsig4, Pls1, Flot2, Ido2, Sqor,
Mgst3, Prl8a1, AI464131, Cryl1, Aldh1l1, Zap70, Man2b1, Aacs, Slc67a1, Clcn2, Igfals, Myh14, Otc, Wwox, Tlcd2, Cyp2c37, Plin3, Dhcr7, Gstm6, Akr1c20, Folr2, Gamt, Sec14l2, Msra, Tmbim6,
Ndrg2, Atp13a2, Fmo1, Bkgd, Hpd, Ces1d, Elovl5, Cyp2a22, Gstt3, Acsm3, Hadh, Cyp2c70, Ces1g, Arrdc2, Cpq, Acat3, Agt, Rps23rg1, Sco2, Glo1-ps, Cyp4v3, Ugt1a5, Idh2, Tmem102, Nucb1

Down-regulated or lower (250):
Aaas, Abca8b, Abcb4, Abi1, Adat2, Adgrv1, Adora1, Aen, Agtpbp1, Aimp1, Akirin2, Ank, Anp32b, App, Arf4, Arhgef2, Arsg, Asf1a, Atf5, AU041133, Bax, BC003331, Bmi1, Brpf3, Bzw1,
C4bp, C8a, Ccng1, Cct4, Cdc50b, Cdkn1a, Cdv3, Cebpg, Ces2g, Cfhr3, Cln8, Cnot7, Commd3, Copa, Crisp2, Csde1, Ctps1, Cyp2c67, Cyp2u1, D16Ertd472e, Ddb1, Ddias, Ddit3, Ddx1, Ddx21,
Ddx56, Dis3, Dlg1, Dnai1, Dnaja2, Dnajc10, Dsg1c, Ece2, Eda2r, Eef1a1, Eef2, Eid1, Eif2d, Eif2s1, Eif3c, Eif3j2, Eif4g2, Eif5, Ephx1, Epop, Eprs1, Eps15, Erlin1, Exoc4, Fabp12,
Fermt2, Fgf21, Flt3l, Flvcr2, Fmn2, Gadd45a, Gdf15, Gjc3, Glipr1, Gm10275, Gm15500, Gnl3l, Gnpnat1, Golga5, Gpat3, Gpatch4, Gpbp1, Gria3, Grk3, Gspt1, Gtpbp2, H1f2, H2bc6, H3c14, H4c9,
Havcr1, Hint1, Hmox1, Hnrnpa1, Hnrnpab, Hpx, Hspa9, Hspd1, Ifrd1, Igfbp1, Igfbp2, Il17rb, Itih2, Jak1, Jazf1, Kcnt2, Kyat1, Lacc1, Lgals3, Lrpprc, Lrrc8d, Lzic, Marchf5, Matr3, Mbl2,
Mdm2, Mocs1, Mocs2, Mrpl20, Mug1, Mup21, Naa50, Nabp1, Nap1l1, Nipa2, Nlrp12, Npm1, Nrg1, Nsa2, Nsun3, Nubp1, Nucleolin, Nuggc, Ogdh, Pa2g4, Pabpc1, Pabpc4, Pafah1b1, Palmd, Papola,
Pawr, Pes1, Pgm3, Phlda3, Pigl, Pkp1, Plekhm3, Plk2, Plk3, Plxna2, Pno1, Poglut2, Polr2m, Polr3d, Pparg, Ppp1r14b, Ppp3ca, Ppp4r2, Prcp, Prok1, Psip1, Pspc1, Ptbp1, Ptgfrn, Pvr,
Rab6a, Rack1, Ranbp9, Rangap1, Rbm18, Rbm3, Rbms1, Rcc2, Reps1, Rhbdd1, Rnf11, Rnf2, Rpf1, Rpl13a, Rpl15, Rpl18a, Rpl23, Rpl23a-ps3, Rpl37, Rpl4, Rpl7, Rpl8, Rpl9, Rplp1, Rps14,
Rps15a, Rps18-ps6, Rps19, Rps24, Rps8, Rundc3a, Rxylt1, Seh1l, Senp6, Septin3, Serbp1, Serpina7, Sesn2, Set, Sgk1, Slc12a4, Slc25a33, Slc25a39, Slc39a6, Spast, Spink5, Spsb4, Sqstm1, Srp72, Srrm4,
Stbd1, Tcea1, Tdo2, Polk, Tmem68, Tnfrsf10b, Tomm20, Trib3, Trp53inp1, Ube2l6, Ubr5, Uri1, Usp16, Utp14a, Utp20, Vcam1, Wac, Wdr43, Yrdc, Zbtb18, Zc3hav1, Zfas1, Zfp605, Zfp750, Zpr1

Gene list: Rnai Eif3M Ribosome Biogenesis GSE118394 1
Study: GSE118394
